Organism: Rattus norvegicus
Source: Enrichr library DrugMatrix
Set type: genes differentially expressed in rat or human cells and tissues after a compound
Resource: https://ntp.niehs.nih.gov/drugmatrix/

Up-regulated or higher (325):
Abhd8, Abra, Acadl, Acads, Acot13, Acss2, Acta1, Actn2, Adamts9, Add3, Adgre5, Adora3, Adprhl1, Adsl, Agrn, Akr1b1, Akt1, Alad, Alas1, Alas2, Alkbh3, Alpk3, Anapc5, Ankrd13c, Aoc3,
Aopep, Ap2m1, Apoe, Araf, Arhgef7, Arl2bp, Arl8b, Asb8, Atf3, Atp1b1, Atp2b1, Atp5f1d, Atp5mf, Atp5po, Atp6v1f, Bag3, Baiap2, Bhlhe41, Bmpr2, Bpgm, Brox, Bud31, C1qb, C1qbp, C7h8orf82,
Camsap2, Capg, Carhsp1, Casq1, Cav3, Cblb, Ccdc141, Cd63, Cd74, Cdv3l1, Cebpd, Cfl1, Chchd3, Cic, Cisd2, Cisd3, Ckm, Clns1a, Cnn3, Col6a1, Col6a3, Cops6, Coq3, Coq7, Cox19,
Cox5a, Cox8b, Cpt1b, Cr1l, Crat, Cryab, Csrp3, Cuta, Dcn, Diaph1, Dlc1, Dnajc15, Dnpep, Doc2g, Dyrk2, Eef2, Ehd1, Eif2b4, Eif4ebp1, Eln, Emc10, Enc1, Ephx2, Fahd2a, Fam162a,
Fam98a, Fbxw5, Fcgrt, Fgf9, Flna, Gbe1, Gclm, Gda, Ghdc, Glod5, Glul, Gnao1, Gpc1, Gpx3, Gsta2, Habp4, Hccs, Herpud1, Hip1, Hk1, Hmgn1, Hnrnpm, Hrc, Hrg, Hspa8,
Hspbp1, Ibsp, Id1, Idh3g, Ifngr1, Immt, Inha, Inpp5a, Irf2bpl, Itga7, Itgb1bp2, Jade1, Jtb, Klf9, Lama4, Laptm4b, Ldb3, Ldha, Ldhal1, Ldhb, Lgals1, Lman1, Lmcd1, Lmod2, LOC100125365,
Loxl2, Lrpprc, Ltap1, Luc7l2, Lypla2, Macrod1, Mdh1, Mdh2, Med1, Med25, Mfn2, Mgp, Mlycd, Mmp14, Mpnd, Mpst, Mrpl16, Mrpl27, Mrpl4, Mrps16, Mrps23, Mrps30, Mrps35, Mrps5, Msl2,
Mtarc2, Mxd4, Mybpc3, Myh11, Myl3, Mylk3, Mypn, Ncoa1, Ndufa3, Ndufa5, Ndufaf3, Ndufb7, Ndufb8, Ndufs2, Ndufs6, Ndufs7, Nedd8, Nek9, Nfib, Nisch, Nme2, Nomo1, Ntmt1, Obscn, Ola1,
Pacc1, Palm2akap2, Papola, Park7, Pccb, Pcolce, Pdlim1, Pdlim3, Per1, Pgap6, Pgp, Pitpnb, Pkp2, Plcd1, Plec, Pmpca, Polr3a, Popdc2, Ppp3ca, Prdx2, Prkar1a, Psma4, Psma6, Psmb4, Psmc1,
Psmc5, Psmd4, Psme1, Ptcd3, Tep1, Ptp4a3, Ptpn11, Pts, Rabl6, Rack1, Ramp2, Rbbp7, Rbis, Rbms2, Rbpms2, Retsat, Rfx1, RGD1561181, RGD1564906, Rpl21, Rpl29, Rpl32, Rpl6, Rps10, Rps17,
Rps20, Rps3a, Rps5, Rps6, Rps8, Rpsa, Rrad, Rsl1d1, Rsrc2, S100a16, Scn1b, Scn7a, Serbp1, Sert1, Sh3bgr, Shmt2, Slc25a3, Slc25a30, Slc4a1ap, Smad5, Smap2, Smarcd3, Smpd1, Snrpel1, Sod1,
Son, Sorbs1, Spop, Stt3b, Sugp2, Sult1a1, Tacr1, Tarbp2, Tcf4, Tgm2, Tgoln2, Tie1, Tle5, Tln1, Tln2, Tmcc2, Tmed9, Tmem38a, Tmem50a, Tnfrsf12a, Tnni3, Tnnt2, Tob2, Tpm2, Tpt1,
Trak1, Trim72, Tsc22d4, Tsen34, Tspan12, Ttc1, Ttn, Tubb4b, U2surp-ps1, Uba2, Ube2z, Ubl3, Ucp2, Uqcc2, Uqcrh, Urod, Vdac3, Vegfb, Vim, Vwf, Wdr1, Wdr13, Xirp1, Zfand6, Zfp219

Down-regulated or lower (274):
Cox7b, Amfr, Tcp1, Ppp1cc, Tmed2, Bsg, Nr3c1, Hacd1, Popdc1, Cox15, Atp5f1c, Nrbp2, Mcee, Eif2s1, Emc2, Micos10, Acsl1, Rcan2, Ctbp1, Snapin, Tcp11l2, Map2k1, Maf1, Nrep, Hibadh,
RT1-Da, Snw1, Serp1, Tmem256, Ackr3, Bmal1, Cdk19, Rab11b, Rpl10, Rnf114, Cs, Dennd5a, Cox7a2l, Cpd, Cidea, Ndrg4, Hnrnpa1, Atp1b3, Acaa2, Dek, Gatad2b, Sdcbp, Clic5, Ppm1a, Fmc1,
Hadh, Idh3a, Slc12a7, Slc30a9, Golga7, Fth1, Ywhah, Txnip, Card19, Csde1, Nap1l4, Adam10, Stmp1, Rpl10a, Gnb1, Fermt2, LOC690109, Gask1b, Srsf11, Banf1, Psmb3, Cd48, Echs1, Hspe1, Mag,
Bri3, Pnpla2, Prps1, Tsc22d1, Sirt5, Phb2, Rab11a, Anp32e, Ppa1, Higd2a, Tpm4, Lix1l, Plekhb2, Fhl1, Tfg, Isg20l1, Fyttd1, Gpsm1, Septin2, Gyg1, Prc1, Tubb5, Wbp2, Mtm1, Isca1,
Srsf5, Nexn, Vdac2, Hmga2, Samm50, Fhl2, Atp5mc1, Mpc1, Ciapin1, Kansl2, Rhoc, Mrfap1, Clu, Hprt1, Bzw1, Egln3, Anxa5, Smim7, Gja1, Arf4, LOC312678, Slain2, Selenof, Kgd4, Mmrn2,
Hadhb, Schip1, Podxl, LOC100910973, Bpnt1, Dars1, Dock9, Atp5f1a, Uqcrc2, Atad1, Auh, Atp5pb, Ccn2, Rpl39, Atp5mc2, Usp5, Pgk1, Slc2a4, Pcsk6, C17h6orf62-ps1, Babam2, Bola3, Arid2, Tnfsf12, Sec11a,
Tjp1, Pcca, Spag9, Abca1, Rela, Pnpt1, Cd36, Cep19, Sparcl1, Snx3, Ybx1, Acadm, Fam111a, Coa5, Hfe, Cavin1, Cpeb4, Thada, Calm3, Cstb, Nnt, Tnni3k, Ppp2ca, Dlat, Uso1,
Psma1, Brd2, Ppp1cb, Npm1, Sdhd, Fam174a, Sdhb, Lhfpl6, Cisd1, Timm17a, Tmem14c, C1h19orf12, Pnrc1, Ppm1b, Fech, Pacsin2, Tmed4, Rraga, Ube2g1, Ubqln1, Tfrc, Copa, Cox17, Wls, Rhot1,
Gypc, Suclg1, Dram2, Akr1a1, Gfm1, Ythdf3, Mtch2, Rangrf, Hsbp1, Ctsd, Dstn, Nedd4, C18h18orf32, Hspa5, LOC120101643, Btbd1, Cand1, Rnf5, Ube2b, Itgb1, G0s2, Dnaja2, Clpx, Ivd, Hspb6,
Pdk1, Gdi2, Sod2, Cavin3, Lamtor3, Plcg1, Rbm39, Col4a5, Psmd2, Tmem65, Slc35f5, Dsp, Slc38a2, Fabp4, Pole4, Hipk1, Apoo, Swi5, Ccng1, Pnp, Slc16a1, Cav1, Nudt4, LOC685548, Itm2c,
Dnaaf9, Penk, Pln, Napa, Ndufv2, Aifm1, Canx, Cyb5a, Cycs, Selenop, P4hb, Trpc4ap, Ppp2r1b, Chpt1, Nit2, Nptxr, Hspb8, Pnrc2, Fbxw11, Ccdc47, Cd1d1, Cox6a2, Atp5mc3, Slc25a4

Set: Chlordiazepoxide-196 mg/kg in Water-Rat-Heart-1d
